Organism: Homo sapiens
Source: Enrichr library Table Mining of CRISPR Studies
Set type: hits from tables of published CRISPR screens

Genes (15):
- CCL20 (C-C motif chemokine ligand 20)
- CXCL14 (C-X-C motif chemokine ligand 14)
- CXCL2 (C-X-C motif chemokine ligand 2)
- CXCL3 (C-X-C motif chemokine ligand 3)
- CXCL5 (C-X-C motif chemokine ligand 5)
- CXCL8 (C-X-C motif chemokine ligand 8)
- FFAR3 (free fatty acid receptor 3)
- GAPDH (glyceraldehyde-3-phosphate dehydrogenase)
- IL6 (interleukin 6)
- MCT1
- MCT4
- OCCLUDIN
- SLC9A1 (solute carrier family 9 member A1)
- SLC9A2 (solute carrier family 9 member A2)
- SLC9A3 (solute carrier family 9 member A3)

Gene set: Reverse transcription primer pcr, PMC6722193 (Table1)
Study: PMC6722193
